# MYB (DataSet_03_173)

Organism: Homo sapiens
Source: KnockTF
Method: differential expression after knockdown or knockout of a transcription factor or cofactor; direction is not given

Most changed genes, in the source's order (500):
MSMP, MYB, HPGD, TOMM20, PTPMT1, FABP4, KCNK12, ID3, CIRBP, MXD4, H2AC19, DTL, LOC347376, H2AC18, H2BC21, DDIT4, BTG3, NUPR1, BANF1, DKK1, MET, TFAM, ATAD2, MSH6, GINS2,
HEBP1, GNPNAT1, TMEM150A, TTL, MCM4, CDT1, CMBL, RRM2, RAD51AP1, ANLN, ARL6IP1, KCNJ6, KISS1R, H4C8, DYNLT3, FBXO5, CCNA2, TPX2, EXOSC9, ALDOC, CD46, TFPI2, MYH15, SAMD5, NRBF2,
MIR9-2HG, CENPL, CKAP2L, TCN1, CDCA3, LOC440926, DSCC1, CDCA5, KIFC1, SLC33A2, NCAPG, HJURP, CDCA8, MELK, SSR1, CA9, ERCC5, PDCD6, CCND1, DNAJC12, SACK1D, PLAU, CEP55, EHD1, PRC1,
IMMP2L, BUB1, ABCA3, SHC4, FEN1, ASF1B, TYMS, GGH, KRT8, PFKFB4, CHAF1B, CALU, SRPRA, SNCA, AKR1C3, ZNHIT6, MCUB, H3-3A, DLGAP5, PRRG1, VGLL4, STXBP2, KIF15, POLQ, TROAP,
RFC5, H2AC20, LDOC1, STIL, MND1, CDC50A, G3BP2, CHORDC1, POLE2, RPUSD3, PPP3CB, KIF20B, UTS2, NEMP1, FAM43A, INTS2, TSPAN31, AHNAK2, PLK4, BARD1, THOC7, JARID2, KLHL24, CCDC92, MBTPS1,
SCRN1, CENPQ, HMGB2, IFNAR1, GMNN, ANXA3, HMMR, NT5C3A, LMNB1, SPDL1, CENPF, H2AC25, KHDC1L, ASPM, CCNC, KCNMB4, NUCB2, HMGCS1, CDC20, CKAP2, HES4, HS3ST3A1, DNAAF11, MCM10, ECT2,
CDKN3, MLLT11, NSMF, NIPSNAP1, UCA1, DDX10, PKIA, TOPBP1, ENOPH1, CDC7, SLC35G1, DPYSL3, AURKA, ESCO2, CBX5, GPSM2, MMP1, INTS8, ID1, THOC6, ISCA2, CBX1, TRMT112, CCNB2, CTPS1,
VPS28, YPEL5, CYRIB, PALLD, ERCC6L, CENPU, CENPA, GSTA4, KIF4A, TBXAS1, DNAJC9, IAH1, KIF3B, GOLPH3L, RAB7A, CENPE, APRT, ZNF212, GAS2L3, MEX3A, DONSON, COBLL1, EPB41L4A-AS1, KRT81, PIP4K2A,
EPDR1, AURKB, CCNG2, TBC1D31, HSD17B2, E2F2, RPL34, GAA, BLOC1S4, C5, MCM6, PRIM1, SLF1, RBBP7, ANKRD46, KIF20A, ACP6, MCM3, PCED1A, NBL1, SMYD3, LIN9, NUSAP1, HSPH1, EPS8,
TMEM106C, NMU, FANCI, HEY2, NUF2, CENPK, RRM1, STX12, TENM4, TBX2, PGM1, PIH1D1, SIPA1L2, ACY1, H2BC4, FBXL12, ARL1, TTK, SPAG5, ADH5, PTRH1, MIS12, KPNA2, TGIF2, NOG,
LMBR1, CHST7, KIF2C, ISOC1, NDC80, ABHD5, IFRD2, NFE2L2, MYO1D, WDR1, CHEK1, PLPPR2, KNTC1, TRIP13, PTPN1, RUMY2, MTFR2, PROCR, SBDS, PBK, MYBL1, NEK2, GLRX, E2F7, FANCB,
E2F5, HOXB13, SOX21, PTTG1, RAD54L, ATP1B1, FOXJ2, KIF11, KIF14, CHMP1B, ARHGAP22, INPP1, IER3IP1, DNTTIP1, NPC2, STK26, LDLR, CALM1, GRAMD1A, ENDOD1, FBXL15, POLA2, RANBP10, WDR6, NGRN,
GDF15, DYNLT2B, LPIN1, SGO1, CHAC2, SKP2, MOB1A, PYGB, ETFRF1, SLBP, GABARAPL1, MICB, MCL1, SUV39H1, VPS36, TIMELESS, TIPIN, ZWILCH, QTRT1, COX11, PIK3R2, DERL1, LOC221710, SLC25A13, GRWD1,
FASN, RGS4, ELF4, SAAL1, RHPN2, NDRG1, DSN1, RRP12, TOR3A, RAVER2, HELLS, RFC4, TACC3, TMEM42, FCGR2A, CTSV, EZH2, TOP2A, TMEM45A, CRK, RRP15, EXO1, RTTN, DCP2, UHRF1,
USE1, THOC5, KCTD10, SMC4, NUP62CL, POLR3GL, TRUB2, TRIM44, DDX41, ELOVL5, ATL2, RNASEH2A, KIFBP, INTS7, TMEM45B, SUCLG2, RAB17, MBLAC2, MSX1, IP6K2, GSE1, NUP153, ID2, RUMY1, ATP6V0A2,
TFDP1, APEH, H4C3, LYN, PNPLA6, SLC20A1, WFDC3, EPAS1, MOGS, OIP5, CDH1, XRCC3, RPL15, MAP3K5, NELL2, ZSWIM4, GALNT18, COL6A1, CKS1B, FAM32A, SDF2L1, CSE1L, CEP78, SMC3, PTPRH,
KLHL35, RETSAT, MAP6D1, IL13RA1, RUMY4, SIDT2, MSH2, PHF21A, SH3BGRL3, CYB5D2, MRPL45, HES2, ZNF684, PLA2G7, MTMR6, GATC, PPP2R5E, KLC1, TMEM51, ARK2C, PINK1, SAP30, MCM5, GSTT1, PAQR4,
NECTIN3, H2BC6, FXR2, ARF3, KLHDC8B, INO80B, GNA11, DEPDC1B, CYB5D1, MASTL, TUBB4B, CDC50B, REG4, MEX3D, RNASE4, SPCS3, NCAPD2, SHCBP1, HMGN4, POLA1, CDCA2, HAUS8, RFWD3, CHMP2A, H2AX,
NCAPD3, LRRC14, LRRC58, TK1, ITPKA, VRK1, WDR13, GMPS, MTAP, TMEM109, ABCA1, GBA1, RBM47, BAMBI, CD99L2, CCP110, PTTG3P, MDC1, CCN3, ATP9A, SH3PXD2A, FZD2, FCGRT, CHFR, INSIG1,
HSPA14, CDK6, UBE2T, NAT14, YTHDF1, RNF115, UCHL5, DEK, FBXO45, PRSS2, TFPI, GKAP1, THBS3, LYRM2, ZW10, MCRIP2, PLK1, NKIRAS1, DCAKD, SCD, CCNF, LXN, ITPA, USP38, SBF1
